Organism: Homo sapiens
Source: Harmonizome dataset LINCS L1000 CMAP Signatures of Differentially Expressed Genes for Small Molecules
Set type: small molecule perturbation
Association: gene-small molecule associations by differential expression of gene following small molecule perturbation
Measurement: gene expression by L1000 assay

Increased expression (78):
TPSAB1 IFRD1 EGR2 MYBL1 CYP1B1 HOXC6 PSPC1 PLK1 KIF18B GPNMB DUSP1 NEAT1 CDKN2C ZNF274 DCN MGAM DDIT3 NUSAP1 JUN CLK4 CCNG2 C6orf62 PTGDS VAMP1 COL9A3
GEM KIF11 1060P11.3 AURKB TXNIP CDKN3 ASPM CENPE ADGRG2 NCAPD2 BAG3 EZH2 CCN1 TESC SNHG32 SYNGR3 CHMP6 ACYP1 TSPAN4 EGR1 CHI3L1 PPM1D RELB MMP9 KIF20A
KIF14 ZFP36 NFKB2 CGRRF1 PILRB TSPYL2 MAP1LC3B PPP1R15A CST3 FOS TPSB2 DMTF1 ENPP2 YKT6 GADD45A NIBAN1 CCNB2 KHDC4 ATF3 PPP2R3C NDC80 PAN2 PMAIP1 CKS2 RGS1
ARID4B HMMR CDCA4

Decreased expression (54):
- ABCC5 (ATP binding cassette subfamily C member 5)
- ACKR3 (atypical chemokine receptor 3)
- ALDH1A3 (aldehyde dehydrogenase 1 family member A3)
- AMIGO2 (adhesion molecule with Ig like domain 2)
- ARL4C (ARF like GTPase 4C)
- B4GALT5 (beta-1,4-galactosyltransferase 5)
- CA12 (carbonic anhydrase 12)
- CCL2 (C-C motif chemokine ligand 2)
- CCND1 (cyclin D1)
- CD200 (CD200 molecule)
- CDC45 (cell division cycle 45)
- CDH2 (cadherin 2)
- CEACAM5 (CEA cell adhesion molecule 5)
- CEACAM6 (CEA cell adhesion molecule 6)
- CEACAM7 (CEA cell adhesion molecule 7)
- CERS6 (ceramide synthase 6)
- CFB (complement factor B)
- EFNB2 (ephrin B2)
- EPHB2 (EPH receptor B2)
- FABP4 (fatty acid binding protein 4)
- FAM114A1 (family with sequence similarity 114 member A1)
- FGG (fibrinogen gamma chain)
- FHOD3 (formin homology 2 domain containing 3)
- FXYD5 (FXYD domain containing ion transport regulator 5)
- GPI (glucose-6-phosphate isomerase)
- GPRC5A (G protein-coupled receptor class C group 5 member A)
- GPX2 (glutathione peroxidase 2)
- IDH1 (isocitrate dehydrogenase (NADP(+)) 1)
- IGFBP3 (insulin like growth factor binding protein 3)
- JAG1 (jagged canonical Notch ligand 1)
- KRT19 (keratin 19)
- LASP1 (LIM and SH3 protein 1)
- LBH (LBH regulator of Wnt signaling pathway)
- MLPH (melanophilin)
- MOCOS (molybdenum cofactor sulfurase)
- NEBL (nebulette)
- PLAT (plasminogen activator, tissue type)
- PLBD1 (phospholipase B domain containing 1)
- PODXL (podocalyxin like)
- PSD3 (pleckstrin and Sec7 domain containing 3)
- PTPRO (protein tyrosine phosphatase receptor type O)
- RGS4 (regulator of G protein signaling 4)
- SCNN1A (sodium channel epithelial 1 subunit alpha)
- SELENBP1 (selenium binding protein 1)
- SORD (sorbitol dehydrogenase)
- SPON1 (spondin 1)
- SPON2 (spondin 2)
- ST6GAL1 (ST6 beta-galactoside alpha-2,6-sialyltransferase 1)
- SUCLG2 (succinate-CoA ligase GDP-forming subunit beta)
- SULF1 (sulfatase 1)
- TGFBI (transforming growth factor beta induced)
- TGM2 (transglutaminase 2)
- TM4SF1 (transmembrane 4 L six family member 1)
- TNFSF10 (TNF superfamily member 10)

Gene list: BRD-K46056750_AZD-7762_HCC515_24_h_0.12_um
